Gene list: PFDN2
Species: Homo sapiens
Database: Harmonizome dataset CM4AI KOLF21J CRISPRi Gene Perturbation Atlas
Description: prefoldin subunit 2. This gene encodes a member of the prefoldin beta subunit family. The encoded protein is one of six subunits of prefoldin, a molecular chaperone complex that binds and stabilizes newly synthesized polypeptides, thereby allowing them to fold correctly. The complex, consisting of two alpha and four beta subunits, forms a double beta barrel assembly with six protruding coiled-coils. [provided by RefSeq, Jul 2008] (NCBI Entrez Gene Database, 5202)
Set type: gene perturbation
Association: gene-gene perturbation associations by differential expression of gene A following perturbation of gene B
Measurement: gene expression by RNA-seq

Increased expression (412):
KCNC1, ARSL, PITPNM1, PRRX2, SLC22A2, NOS3, CTSA, SMIM24, ARHGAP4, C1QL1, NPR2, ADGRG5, ERVH48-1, CALB1, CCDC88B, LAMA4, SHISA4, GYPE, PCDHA6, POMC, GMPR, SVEP1, AGA, LHX6, ZNF598,
TAS2R4, BOLL, MMP21, MMP28, CLCN2, HBEGF, FLT4, PRX, SLC15A3, CCDC142, ANPEP, DCDC2, TMEM129, F13A1, VPS9D1, PIK3C2G, SACK1G, AZIN2, FAM47E, PLP2, C2orf81, RADX, CFAP210, PLCD3, PSD,
COL24A1, LCA5, BLZF1, AGBL5, NDUFA8, BICC1, TMEM175, SOX10, DEGS2, FRMD1, PNMA5, GSTM2, DUSP10, SH2D5, CABLES2, PKD1L1, MSC, ZNF461, SPACA6, TEPSIN, LOC122539214, JAG2, WDR81, TP73, BNIPL,
H2BC21, RIPOR3, TOR4A, RXFP2, SEZ6, CD1D, SMIM29, TMEM176B, CALHM6, PNMA6A, MYRF, C1orf53, CFAP91, CFAP73, PTGFR, GCKR, GUCY2D, B3GALT4, ATF6, ZNF615, TMEM217, SHISA7, SPEGNB, KCNE5, TTPA,
SAXO5, SPMIP1, CATSPERQ, GCC1, DLX4, MMP19, GRXCR2, ARHGEF15, TMEM269, SLC15A5, C2orf92, SYCP3, ARHGAP36, SPDYE12, TCL1A, SIGLEC9, HNRNPA1L2, GREP1, RAB3A, LINC02560, FABP7, EFHB, UQCRHL, STRIT1, RET,
LGI4, FGF20, IFIT1B, SPAG4, CACNG2, HTRA3, SLC12A5, LECT2, KCNT1, RIPK4, TBX4, SLC9A2, APOBEC4, ZNF25, TFEC, TLR5, NINL, CCDC92, SIM2, CD79B, TIMD4, PABPC1L2B, IGSF23, ZSCAN31, BDKRB1,
ANO9, RAB36, THBS3, REP15, BAALC, TBC1D3L, IQUB, LEKR1, HSPA12B, CNGA4, CSF1, BEST2, EDARADD, MGLL, CD300LF, ACTA1, PANK4, RIOX2, RNPEPL1, FAM3B, SCARA5, ANGPT1, H2AC21, KLHL35, SRL,
NAA80, MYT1L, COL4A3, CD7, AGTR1, MINDY4, INHBE, INHBB, KIRREL2, ELAVL4, ELAVL3, ZSWIM3, YIPF7, BBS5, NXPE2, SERTAD4, NAGPA, C5orf58, MAP1LC3C, IFIT1, ZNF726, SPATS1, IL15RA, PXDNL, PPP2R5E,
GOLGA6L7, OR2A7, OR2A1, TNFRSF13C, HCLS1, LAIR1, CAMK2A, CAMK2B, MCAT, F11, EME2, CRTAC1, ESYT3, TRADD, AKNAD1, HKDC1, PCDHGA6, INPP4B, KCTD21, RANBP3L, NDNF, GABRR1, PSKH2, CD248, DAPK2,
ZFPL1, HSD17B13, ABCG1, TSNAXIP1, EBF1, TFAP2E, HGFAC, NGF, KEL, STAB2, ART1, DNAJB13, CLIC5, EFCAB5, ACSF2, MAN2A2, LCNL1, GABRB1, RGS11, SMKR1, SHOX2, FEZF1, CRHR2, SEZ6L, ZNF415,
TMEM253, INSL6, ZNF658, USP9X, PBLD, MYLK2, FLRT3, SPATA16, KCNA7, CPN1, CCDC170, CCDC175, GJC2, EVI2B, FBXO15, CEND1, SP140L, LAMB2, SLC38A8, CISH, ADGRD2, ZNF335, C20orf144, DCDC2B, RNF128,
DENND1C, NANOGP8, RUMY3, RASGRP3, CHRNA1, PLEKHF1, NEIL1, CPXM1, WDR91, USP18, HNMT, SCUBE2, EPHA3, MXRA5, CFAP69, COX7B2, CPM, ZNF641, TLDC2, ZNF764, DGAT2, FES, OR14A16, IGSF11, GH1,
ZNF263, NR4A2, MST1, SLITRK1, INPP5J, FLNC, ALG10, NRG4, DBH, APCDD1, MADCAM1, GPR171, OR52A1, RHOV, RUMY1, SIDT2, FGF7, VEGFC, SLITRK3, CYP46A1, HARBI1, LGR5, ABI3BP, NCCRP1, RTP1,
RPH3A, CELA2B, LIG4, FCN3, ASNS, IFIH1, PRDM1, C4orf51, MGAT5B, TIMP4, SEC11C, GAD1, TBC1D28, PTGDS, PTGDR, RASGEF1C, CEACAM19, PARP15, PTK6, PXN, LIN52, RAB38, RABAC1, NAP1L3, TBC1D32,
ISG20L2, SEMA5A, PMF1, POMT2, OGFOD2, PRAG1, ZNF438, MED25, AIP, DNALI1, OLIG1, VENTX, TMEFF2, ZNF37A, TFR2, EGFL6, NPIPB11, ETF1, UCHL3, PPP6R3, ITGB1BP1, SYNE2, C6orf62, ACTN3, FASTKD5,
TENT4A, TPRN, GRM5, NUP62CL, ZNF513, ALKBH3, MMP15, NRK, TMEM106C, CLTC, PLEKHG2, GRID2IP, TMEM54, PPID, LEMD2, PGRMC1, INTS4, SMC5, BNIP3, ADAM19, SH2B3, PALS1, KLHL22, KRTCAP3, SLC35B1,
MED15, HIBADH, CPLANE1, ODC1, HS3ST3A1, FURIN, SLC25A39, PRKG1, EXT2, VPS41, UGGT2, AFMID

Decreased expression (227):
CCPG1, BRSK1, BMP6, PPP1R12C, TMEM125, ING3, DEDD, YJU2B, PIP4K2C, KIAA0040, PLCE1, ST8SIA4, PAFAH2, SAXO2, GJD3, BEND5, TXK, SLC2A6, C2orf76, RPS6KL1, CNIH2, SHOX, STMN2, ZNF563, GPSM1,
RBM45, SEMA6D, MEI4, CYB561D1, SCARA3, LIPG, ZNF354B, NUDT18, DAAM2, ZNF571, RASSF2, HBQ1, GMPPB, TOM1, INHBA, CCDC71L, RIT2, ARHGAP27, KLC2, DPF1, DMRTA1, TAMALIN, FCHSD1, POGLUT2, INTS6L,
RNF208, PCDHA13, ARHGEF37, RPRML, NPIPB12, TAS2R20, MCCC1, SNCG, ECRG4, PLEKHH1, COQ10A, WNK3, NEIL2, ZSCAN29, IQCK, LPCAT4, ZNF333, CHGA, RABEP2, PDIA4, MCM7, SLC16A3, ARHGAP11B, VRK1, LATS2,
SLC38A12, PELP1, NIT1, TMED5, TOB2, DNAJC17, PHKB, MAGEE1, APOBEC3D, H2AC12, PUM1, GRPR, TIPE3, CCDC134, MYD88, FBLN2, IKZF5, DMGDH, CLCN4, MRPL43, SUPT6H, SART3, POLDIP3, KHDRBS3, PPIL2,
AMDHD2, ZNF564, CDO1, LAYN, STK32B, CORO2B, PCID2, RYBP, ANKRD10, PPIL4, TMEM92, EIF2AK2, ARF1, LMNB1, MEGF11, SOHLH2, HPS5, TM9SF4, PSMD1, FAAP20, FYCO1, RGS3, RPS6KB2, FHIP2A, GJC3,
NUAK2, DFFB, RFESD, DISP2, SPTBN4, OSCAR, APBA3, DHRS4, LRRC7, CEP72, AMOT, PVR, ARRDC1, FMN1, SLC66A1, MYOM1, PDIK1L, CLDN19, PTRH1, NUDT8, NINJ2, KLF16, HDLBP, RGMA, GEMIN8,
MIGA1, OSBPL9, ITGA6, C19orf25, TRPC1, VIRMA, APLP1, ARHGEF28, PIERCE1, CDK15, EPM2AIP1, INTS5, NLRX1, ZNF488, GLT8D2, AK7, MTG2, UBIAD1, MERTK, BBS1, BPHL, GLTP, PDCD6IP, TOP2A, FADD,
FERRY3, ABLIM2, ACACB, H2AC11, CFAP161, ABCB4, ILDR1, USHBP1, ZNF76, ACBD4, LNX1, CD44, SLC39A13, ZNF860, SPON1, FREM3, GPR3, YWHAG, FBXW10B, WSB1, PLBD1, FBXL13, BCR, PSMD6, RNF150,
ABHD17B, ZNF714, TTC23, SRSF5, SSNA1, SNORC, RRAS, DACT1, TAF1C, TSPO, CLN5, BANK1, SEMA3D, WNT2B, TRIB2, GPR156, ZNF280C, GNG7, DGKE, RNF7, SUSD1, TIAM1, SMIM26, SERHL2, CLCN6,
GNG12, CCDC146
